Gene set: AB-63-OW35_10uM
Species: Homo sapiens
Database: Harmonizome dataset NIBR DRUG-seq U2OS MoA Box Gene Expression Profiles
Description: Dose=10uM, Ketanserin, 5-HT2 Antagonists targeting HTR2A (Novartis, 3822)
Link: https://pubchem.ncbi.nlm.nih.gov/compound/3822
Set type: drug perturbation
Association: gene-drug perturbation associations by differential expression of gene following drug perturbation
Measurement: gene expression by RNA-seq

Increased expression (19):
MT2A SCNN1A SERPINE1 DDTL MT1E MYL6 MYL2 BEX2 DDIT4 SAA2 MYH7 THOC6 GMPR CASTOR1 PXMP2 PER1 NDUFS8 SLC25A6 PDXK

Decreased expression (4):
KRT17, CLTCL1, TNRC18, MAB21L4
